BF-77-FT23_10uM
Homo sapiens, Harmonizome dataset NIBR DRUG-seq U2OS MoA Box Gene Expression Profiles

Dose=10uM, trans-Ned 19, Nicotinic Acid Adenine Dinucleotide Phosphate (NAADP) Antagonists targeting TPCN1, TPCN2 (Novartis, 1427628)

Link: https://pubchem.ncbi.nlm.nih.gov/compound/1427628
Set type: drug perturbation
Association: gene-drug perturbation associations by differential expression of gene following drug perturbation
Measurement: gene expression by RNA-seq

Increased expression (44):
- RPL28 (ribosomal protein L28)
- MT2A (metallothionein 2A)
- MYL2 (myosin light chain 2)
- ATP6V0B (ATPase H+ transporting V0 subunit b)
- KISS1 (KiSS-1 metastasis suppressor)
- RPL18A (ribosomal protein L18a)
- RPL37 (ribosomal protein L37)
- RPL13A (ribosomal protein L13a)
- RPS15 (ribosomal protein S15)
- C19orf33 (chromosome 19 open reading frame 33)
- TIMP1 (TIMP metallopeptidase inhibitor 1)
- HDAC5 (histone deacetylase 5)
- MRPL13 (mitochondrial ribosomal protein L13)
- CALR (calreticulin)
- C12orf57 (chromosome 12 open reading frame 57)
- RPL35 (ribosomal protein L35)
- FAU (FAU ubiquitin like and ribosomal protein S30 fusion)
- GSTP1 (glutathione S-transferase pi 1)
- BLOC1S1 (biogenesis of lysosomal organelles complex 1 subunit 1)
- RPL36 (ribosomal protein L36)
- TGM2 (transglutaminase 2)
- RPS10 (ribosomal protein S10)
- RPS5 (ribosomal protein S5)
- RPL23 (ribosomal protein L23)
- LRRC2 (leucine rich repeat containing 2)
- RPS17 (ribosomal protein S17)
- RPL15 (ribosomal protein L15)
- CST3 (cystatin C)
- PLPPR1 (phospholipid phosphatase related 1)
- SELENOM (selenoprotein M)
- DNPH1 (2'-deoxynucleoside 5'-phosphate N-hydrolase 1)
- RPLP2 (ribosomal protein lateral stalk subunit P2)
- UBA52 (ubiquitin A-52 residue ribosomal protein fusion product 1)
- RPL18 (ribosomal protein L18)
- NNMT (nicotinamide N-methyltransferase)
- RPS11 (ribosomal protein S11)
- SERF2 (small EDRK-rich factor 2)
- FES (FES proto-oncogene, tyrosine kinase)
- HMGA1 (high mobility group AT-hook 1)
- SCG5 (secretogranin V)
- NPC2 (NPC intracellular cholesterol transporter 2)
- ITGB5 (integrin subunit beta 5)
- CRYAB (crystallin alpha B)
- GUK1 (guanylate kinase 1)

Decreased expression (33):
TMSB4X, MTHFD2, UBN1, CALB2, JPT1, NCOA3, S100A10, NPPB, TOR1B, NOTCH2NLC, SNAPC1, COL16A1, C6orf62, CNOT7, DNAJC5, FAM168B, HNRNPA2B1, RBM3, CTSL, BATF3, CNBP, KTN1, FTSJ1, EIF4A2, THEM4,
WRAP73, TPM1, NAPG, USP6NL, ELAVL1, CPA4, YBX1, UBE2G1
